CPC012 MCF7 24H-BRD-K72615639-10.0
Homo sapiens, Enrichr library LINCS L1000 Chem Pert

Set type: genes differentially expressed after treatment with a drug or compound
Resource: https://clue.io/

Up-regulated or higher (98):
PPP2R5D FAM135A ARHGAP33 ANK1 NR1H2 CDC42EP1 TDRD3 UBQLN2 FOXL1 IL16 HIP1R GHR APEH ESR1 IFNW1 NPR2 ERAL1 RTN3 ACVR1 DTX2 ZWINT GBE1 KDM4A KATNA1 FAIM
KCNF1 EPB41L1 HNRNPA3 PGAM1 ATP5F1D CACNG5 KCNJ3 ZXDB NKAPD1 VWA7 GADD45B DCK MAP4K5 AKT1 DCAF11 ABCA4 SYNGR3 GNAI3 ITIH4 PKP3 ZWILCH AKR1C3 FLJ42627 ADH5 APOF
NPM1 DDX28 NOX4 CAPRIN1 GRN CPD ARHGAP19 BIRC2 TIMCC MMP1 KCNK7 EPS8L2 TCP11L1 CEP76 AMDHD2 ABCA1 GNAT1 GNL3L LHCGR HSPA13 NPM3 DDB2 GM2A CALU APOE
PPP6R1 CDKN2D AASS GUF1 PID1 GATA1 STIMATE TLCD3A JPT2 ARHGAP22 LOXL2 IFT122 ARHGAP35 GTF2H3 CALM1 ETV2 KCNK5 CAPN10 LONP2 ATP2B1 KIAA0894 DGCR6L HEBP1

Down-regulated or lower (51):
ABI2, AKAP13, ANKRD36BP2, ARAP2, ARRB2, ATP2A3, ATP6V1D, BABAM2, BAD, C2, CAPN2, CASP3, CD86, CHD3, CHIC2, CLINT1, CTSD, DAXX, DPP6, DSP, EED, EEF1D, EGFR, ELK4, FAM13A,
FBRS, FKBP4, GABRR2, GPR161, HCG4, HLA-DMA, HOXA10, ID2, LINC00588, LINC01565, LSR, MNAT1, MYL9, OXCT1, P4HA2, PCM1, PPID, STAT5B, TIMM17B, TNIP1, TOP2A, ZNF783, ZNF79, ZNHIT2, ZNHIT3,
ZNHIT6
